Organism: Homo sapiens
Source: Harmonizome dataset LINCS L1000 CMAP Signatures of Differentially Expressed Genes for Small Molecules
Set type: small molecule perturbation
Association: gene-small molecule associations by differential expression of gene following small molecule perturbation
Measurement: gene expression by L1000 assay

Increased expression (111):
1060P11.3, ABCG1, AKAP13, ALAS2, ANKRA2, ANKRD36B, ATXN1, BACE2, BTG1, CAMK2N1, CBR3, CDC42BPA, CDK7, CEACAM6, CIRBP, CLDN3, CLDN4, COBL, CREBL2, CST1, CTSL, CYTH1, DEPTOR, DLK1, DUSP4,
EIF3L, EIF4B, EPCAM, ERBB2, FAS, FAXDC2, FBXO11, FGF13, FNDC3B, FOXO3, FST, FXR1, FXYD3, GALNT12, GCC2, GDF15, GLRX, GPNMB, GPR37, GRB7, GYPC, H2AC6, HECA, HSD11B2, IFI27,
IFITM1, IGBP1, IL6ST, IQGAP1, JARID2, KLF6, KLHL24, KRT18, KRT19, LAMP2, LGALS3, LOC100272216, LXN, MAFF, MAN2A1, MARCKS, MGLL, MLPH, MTSS1, MVP, MYLIP, NCK2, NDRG1, NT5E, PDCD6,
PGAP3, PHLDA1, PITPNC1, PLCB1, PLIN2, POLD4, POLR1D, PRAME, PRSS8, RAP1GAP, RGS10, RPL36, RPS4Y1, S100P, SAT1, SCAMP1, SELENBP1, SFRP1, SNHG32, SPDEF, SQSTM1, SRPX, STAR, STC1, STXBP2,
TFPI, TMEM87A, TSPAN5, TXNIP, WASL, WDR45, WIPI1, WNK1, ZBTB38, ZNF217, ZNF277

Decreased expression (81):
KRT17 PBX3 FEN1 PSMG1 CDC42 LUM HSPH1 RBBP8 CYP1B1 UCHL1 TCL1A ST7 GSTM3 TMEM97 NME1 PARP2 PYCR1 SULF1 GPC3 UBE2A SPRR1A MCM10 FASN DCXR HMGCS1
LAT2 CCNA2 S100A2 ALDH1A1 TPX2 MYBL2 CDK1 PBK CTPS1 POLR3K PNP HSPA1A GJA1 AGT POP5 ALG8 SLC16A1 ICMT QDPR MMP7 KRT14 ZMIZ1 TMEM47 PRPS1 PPIC
CLU SPINK1 EZH2 CDC25A KRT6B PCCB EBP KRT5 BIRC5 CDKN3 SNRNP25 POSTN CCND3 MGP MARS1 MYCBP ABCD3 PHGDH DNM1L ID1 DHCR7 NAT1 ACLY HIGD1A SRM
CYB5A YWHAE ABAT LIMCH1 CHEK2 AQP1

Set: BRD-K12184916_NVP-BEZ235_SKBR3_24_h_0.04_um
